Organism: Homo sapiens
Source: Enrichr library LINCS L1000 Chem Pert Consensus Sigs
Set type: genes differentially expressed after treatment with a drug or compound
Resource: https://maayanlab.cloud/sigcom-lincs/#/Download

Up-regulated or higher (248):
HIGD1A, TUBA4A, VCL, KLK13, MT1F, CST3, RGCC, KCTD12, COL1A2, MTF2, NAT1, PIK3R3, CPS1, TFRC, AFP, PEG10, IFI27, PKIG, SEMA6A, FN1, KLF7, ITGB1BP1, HEBP1, SQOR, MYB,
SCG5, STAG3, MYH11, MSX1, WASF2, LCN2, SPTBN1, CD93, ADGRA3, AGT, MARCKSL1, SGCE, FASTKD5, STMN2, ATP2B1, TM4SF1, ZFP36L1, NEFM, USP46, HSPA1A, MARCKS, SAP30, VDAC2, GSTP1, CTNNAL1,
MREG, ASRGL1, JAM2, VSIG4, EMP1, PEBP1, POU4F1, ID3, F3, CCNG2, MAL, PAX5, HSPB1, ID1, FSCN1, MT2A, PLIN3, OAT, TUBB3, GPM6A, RNASET2, RNH1, ABLIM1, DYNC1I2, PSD3,
PVALB, SPTAN1, ESR1, SERPINB2, PLEKHB2, PODXL, TSPAN5, FGFR4, PKM, TYRP1, LEF1, CRIP1, DAAM1, TF, NMU, RNASE3, AOPEP, FAM107A, SLC1A1, PCP4, MTMR4, TPM4, NRIP3, VWF, ARHGEF3,
ERBB3, AKR7A2, LEFTY1, PSCA, ERG, COL6A3, SGK1, PRDX1, FTH1, LGALS3, MKNK2, MEF2C, LY75, TPPP3, MT1HL1, CLTB, MGP, ZIC1, SDC2, SPRR2B, FAIM2, TSPYL4, LRRFIP1, MT1G, PLLP,
TIMP3, MIF, HPRT1, NAV2, CD83, MT1E, CDKN3, GNA15, CR2, ACKR3, CDH2, ADH5, TSPAN7, RELN, EIF5, DYNLL1, CTSH, JPT1, SPARC, NSG1, RNASE2, TMEM243, HOPX, GINS2, SPINK2,
SLC2A5, DLG5, PI3, SLC37A4, MMP3, PELI1, HSPE1, AHNAK2, EMP2, TSPO, ECM1, AUTS2, RHOB, METRN, MS4A1, PRAME, OXA1L, MT1H, TXN, ASAH1, GFAP, RPP38, MTUS1, HLTF, NDP,
LPP, MRPS16, TNFRSF21, TUBB2A, S1PR1, PLP1, TNFAIP3, DKK1, UNC119B, LZTS3, FGFR3, LAMP5, RAPGEF5, MT1X, SCRG1, CRYBG1, CSRP2, MAPK1IP1L, PMP2, MAB21L2, ARHGAP32, SPINK5, BAALC, APOC2, SERPINI1,
PGK1, ATP5PF, MAFB, MCAM, BAMBI, HAT1, PMEL, KLK12, CRNN, COL1A1, GNG5, AOC1, CLEC2B, ACTA2, CSTA, S100A8, GPER1, NARF, IL1RN, LSM5, KIF1A, SNAP25, BZW1, SHCBP1, HBB,
RASSF2, PEG3, KYNU, NDRG1, NDRG4, CTTN, ZNF185, PLK1, S100A9, DNAJA1, POLR2L, MATN2, PTGDS, CLU, LMO2, AQP1, DCT, FABP1, CCNB2, FCGBP, ATP5MC3, GLUL, PPP1R3C

Down-regulated or lower (246):
CEBPA, DNM2, PNPLA6, CDC37, JCHAIN, RGS16, WDR45, PNKP, KRT23, HOXB2, SERPING1, KRT18, THBS2, DNAJA3, HOXB6, SLC20A1, CCL8, AKR1C1, RRS1, ABCA5, SCUBE2, MYO1F, NPY1R, ANGPTL4, MCOLN1,
PDGFC, SPP1, TNFAIP6, ASPN, DDAH1, SCGB2A2, ADH1B, PRKCH, PRSS8, NUCB2, TARP, EXT1, IKZF1, SKAP1, PLAAT3, CFB, NOTCH1, ST6GALNAC5, SERPINF1, RPL10, PDGFRL, NUCB1, CD36, POR, NFE2L3,
KRT8, PCMTD2, BMPR1A, CUTA, DSP, KRT19, GREM1, ABCA8, TSPAN13, SDF4, EGF, PRDX2, GRP, SLCO4C1, PTPN13, SCGB1D2, STK10, CD3E, GAS1, GZMB, CRISPLD2, TGFBI, NKX2-2, IGFBP3, SCAND1,
PRKCSH, E2F2, OTULINL, AZGP1, BICC1, SMC1A, PGC, CILP, RRBP1, TPD52, NID2, GNLY, DPP4, CCL5, SFRP1, LSP1, CPVL, GZMH, MSMB, SHTN1, INHBA, MTERF3, MEIS2, PTER, CARMIL1,
RARRES2, AKR1C2, ITGAL, CLMN, FABP4, CNPY3, PERP, EPCAM, C1R, AGPAT2, SLAMF7, RSAD2, RGS4, SCGB1A1, MFGE8, HOXC10, NPR3, CXCL2, CLDN4, SPOCK1, MRPS2, TRIM13, CYFIP2, CAPN2, OGT,
PFKL, MAGED1, CYP1B1, WLS, MPHOSPH8, PPARG, KRT15, PAPSS2, MMP9, CTSK, ACADVL, SMPDL3A, KAT2B, MAN2C1, AMDHD2, COL6A2, ALDH1A3, FKBP11, HOXB7, SPON2, CHRDL1, KLRB1, TFPI, LRRC15, CLDN3,
PSIP1, CHST12, GLO1, CLDN1, EZH1, MICU2, ADIPOQ, PTGER3, ETNK1, ADGRG2, LAMA4, ST6GALNAC2, FAXDC2, ERAP2, KCNJ2, PAK1, LPAR2, MYBL1, GOLM1, F2RL1, N4BP2L2, AKAP9, CLDN8, POSTN, ALOX15B,
MAPK13, CCR2, ABCC4, WDR13, CRISP3, PMM2, KCNJ15, PLD3, SDC1, HERPUD1, CDC20, IRS2, TNFSF4, TRIB3, PLAU, AMIGO2, ATP8B4, CDH1, MTRR, SEL1L, ARAF, PDE4DIP, COL10A1, ALDH1A1, GDF15,
TFAP2C, TMEM158, PSD4, ZNF91, ME1, FXYD3, MAN1C1, ASNS, FMO3, CD8A, BIN2, TFPI2, MMP7, AKR1C3, CD58, ATP9A, ELF5, NVL, RAD23A, COL5A2, DAXX, AGTR1, KRT7, GK, EGR1,
TGFB1, PRKCQ, TM9SF3, ZNF589, ADRB2, TFF3, NELL2, DPY19L4, CST1, GSPT2, TNFSF10, CCPG1, PPP1R1A, CARD8, GAL, PAEP, UGDH, LIF, SIGLEC1, LPL, RUNX3

Gene set: Donepezil
